# PAK1

Organism: Homo sapiens
Source: Enrichr library LINCS L1000 CRISPR KO Consensus Sigs
Set type: genes differentially expressed after knockdown, knockout, mutation or overexpression of the named gene
Resource: https://maayanlab.cloud/sigcom-lincs/#/Download

Up-regulated or higher (243):
RAB2A, CD1B, IL1R2, LCN2, PCLAF, ATP6V1F, DNAJA3, PENK, S100P, RAPGEF5, TSPAN13, TPD52L2, PRKX, MITF, FAM13B, TUBB4B, RTN2, CAPRIN2, CYP27A1, KCND3, GOLGA8A, ID4, MYC, SFN, PCP4,
PWP1, CDA, ARHGDIB, CD8A, YARS2, SLBP, RAB21, CRABP2, ID2, RYBP, TNNI2, CTDSPL, SLC26A2, DNAJA1, S100A4, BTBD3, COL2A1, LDB3, EYA1, BUD23, KCNE4, TSPYL5, MELK, CREB1, TENT4A,
UGDH, GPX2, FTH1, PLEKHA1, DYNLL1, ETS1, TGFBR3, HMGCS2, PYROXD1, VAPB, DLK1, KLF5, CA12, MFAP3L, CTSS, CUX1, DEFB1, CHRNA3, LY6E, CYBA, ABCA1, GNA11, KRT23, ADD3, PRKCZ,
AHNAK2, ITPRID2, CYP3A5, LGALS2, RRM2, RHOBTB3, CDH2, IFI27, TNFAIP3, NKX3-1, TBC1D8, SORBS1, SERPINA6, ANKRD11, CEACAM1, NOTCH2NLA, LEF1, SCML1, LRRN3, DKK1, MEIS2, GREM2, ITGA8, CCL2, TULP3,
CEACAM8, GGH, UQCR11, DYNLRB1, ADGRG6, NPY, SLPI, CXCL2, ATP2B2, HSPB8, RUNDC3B, TSPAN1, ABCC10, FABP1, DES, ORM1, KCNJ8, KRT19, CHI3L1, ACOT7, GALE, LBP, HMGB3, ABAT, PERP,
KIAA0232, FGFR3, DNM1L, OAS1, ISG15, NOTCH1, BCHE, L1CAM, LGALS3BP, EPB41L1, SPP1, TUBA4A, NPRL2, CTSB, PAX5, BST2, NSDHL, TYRP1, DDC, TARP, TRIB3, NFATC3, CCP110, KLF6, IRAK1,
TBC1D9B, PHLDA1, G0S2, ENC1, ABCB1, PAFAH1B1, A2M, PIK3R1, CKB, DDX42, ADCY9, RAB5IF, CNPY3, NUPR1, CD63, AKAP8, IFI6, CLCA4, TTN, REEP1, CTSG, CCL19, CRISP3, WASL, AUTS2,
FAM162A, MGLL, NELFCD, KAZN, IFRD1, LPAR1, NT5C2, CLC, GDF15, BEX3, MYD88, SECISBP2L, PGAM1, KLHL41, QPRT, STMN2, AQP3, ESPL1, PLK2, TMCC1, PRUNE2, SOCS2, KCNK3, TMEM243, WTAP,
EREG, ADAM23, SOWAHC, MX1, IL13RA2, PEG3, KIF20A, CXCR4, HNRNPA3, MMP9, CYP4B1, LUM, TRIO, PDE8A, STK39, EDF1, VAV3, SCRG1, HACD3, TCL1A, MALL, MRPS35, NUSAP1, XAF1, NPAS2,
PUDP, PCLO, CCL20, VPREB3, SEMA6A, FN1, NBEA, CAMK2N1, SORBS2, CYCS, BCAP31, LYZ, SOSTDC1, DDX21, XPNPEP1, ATP2A2, CPM, PPP1R3C

Down-regulated or lower (239):
ABCB7, ABLIM1, ACOT9, ACTA2, ADM, AKR1C3, ALG8, ANOS1, ANXA2, ANXA6, AP1S2, AQP1, ARMCX2, ASPN, ATP10D, ATP1A1, AXL, BAMBI, BASP1, BAX, BCAS3, BMP7, BPHL, CAPNS1, CAPZB,
CAV1, CCN1, CCN2, CD44, CD55, CD70, CD86, CD93, CDH11, CDK14, CDKN1C, CEMIP, CEP57, CFI, CHST7, CITED2, CLEC2B, CLNS1A, CNN2, CNOT3, COL18A1, COLEC12, CORO1A, COTL1, CPA3,
CPE, CRABP1, CRISPLD2, CUTA, CYP1B1, DAPK1, DAXX, DDX10, DEPP1, DHRS3, DNAJC10, DNASE2, DPYSL3, DR1, DRC9, DST, ECI2, ECM2, EGR3, EMP3, ENTPD1, EPB41L4B, EXT1, FAM171A1, FAP,
FEZ1, FGF13, FKBP10, FLT3, FOXN3, GADD45B, GALC, GALNT10, GALNT7, GATM, GBP2, GEM, GFPT2, GIMAP6, GJA1, GLIPR1, GLUL, GMDS, GPC4, GPRC5B, GRIA2, GSTZ1, HCLS1, HEY2, HOXC6,
HPCAL1, HSPA2, HTRA1, IGFBP4, IMPA2, IQGAP2, ITFG1, JCHAIN, KCTD12, KDM5D, KLF4, KLHL24, KLHL7, L1TD1, LCP1, LHFPL6, LMBRD1, LOXL2, LPXN, LRRC8B, LTBP3, LXN, LY86, LY96, MAFB,
MAP3K5, MAP4K1, MAPKAPK2, MARCKSL1, MCOLN1, MDFIC, ME3, MFAP2, MICA, MRPL12, MS4A4A, MSLN, MSN, MT1E, MT1HL1, MT1X, MT2A, MTMR2, MX2, MYB, MYO5A, NDC1, NEBL, NOX4, NQO1,
NTS, NUAK1, ODC1, OPN3, PAK1, PAPSS2, PEA15, PFKL, PGGHG, PHTF1, PIK3CA, PIM2, PLK1, PLS3, PODXL, POSTN, POU2AF1, PTBP2, PTGER4, PTGIS, PTH2R, PTP4A3, R3HDM4, RAB5C, RARRES2,
REG1A, REG3A, RERE, RFNG, RNH1, RPS4Y1, RPS6KA2, RRAGD, RSF1, S100A7, SEL1L3, SELENOP, SELL, SERPINB9, SERPINH1, SFRP4, SFTPA2, SLC12A8, SLC1A1, SLC25A1, SMCO4, SMPDL3B, SNX11, SPARC, SPINK2,
SPOCK1, SRBD1, ST18, STAR, STON1, SULF1, SWAP70, TAGLN, TBC1D31, TFF1, THEMIS2, THY1, TIMM9, TMPRSS3, TNC, TNFRSF17, TP53I3, TPBG, TPM2, TRAF4, TUBB2A, TUBB2B, TUBB6, UBR7, UCP2,
UST, UVRAG, VIM, VLDLR, VPS51, VWF, WASF2, WLS, YBX3, YTHDF1, ZBTB18, ZDHHC6, ZW10, ZYX
